Set: promethazine-6477
Species: Homo sapiens
Database: Harmonizome dataset CMAP Signatures of Differentially Expressed Genes for Small Molecules
Set type: small molecule perturbation
Association: gene-small molecule associations by differential expression of gene following small molecule perturbation
Measurement: gene expression by microarray

Increased expression (100):
ACRV1 AGMAT AJAP1 ANG APOC1 ARNT ARVCF ATRNL1 BEGAIN BPIFA1 CLCA2 CLSTN2 CNOT2 COL11A1 COL3A1 CPED1 CPNE7 CREBBP CYP24A1 CYP27A1 DEFA4 DPYS DUSP4 DVL3 DYRK3
EPB41L1 EXOSC2 FAM30A FGD1 FGF17 FGFBP1 FGFR1 FKBP10 FLJ11710 GAS6 GNG13 HFE HLA-J HPGD IGHM ING4 ITGB4 KRT83 KSR1 LHX3 MAP2K2 MARK2 MARS1 MAX MMP3
MST1 MTMR7 MXRA8 NDUFA5 NFRKB NPR1 NYNRIN OLFM1 OPCML PADI4 PARVA PDLIM5 PGGHG PLD1 POPDC3 PORCN PRF1 PRKAR1B PRKG2 RAD54L2 RGS12 RNF19B RTEL1 SIGLEC6 SIGLEC8
SLC17A7 SLC30A3 SMAD1 SMAD3 SPOCK1 STAT5A SYNJ1 TACR1 TBC1D17 TMEM259 TP63 TRIM21 TRMO TTC38 UPF3A UTRN VPS13D WFDC2 WNT8B WSCD1 XIAP ZFP36L2 ZFPL1 ZMAT4 ZNF551

Decreased expression (99):
AFAP1 AKTIP ANKZF1 ASPN ATAD3A B3GNT2 BAGE BCL11B BRIP1 C10orf95 C14orf93 C5AR2 CDH10 CDKN2AIP CEL CISH CLDN17 CLDND1 CLSPN CMAS CPSF7 CWF19L1 DCAF13 DNAJA4 DNAL4
GLS2 GPC3 GPRIN2 GRAMD4 H2AC16 HNRNPA3P1 HSPB6 IGSF1 IL12RB1 ITGA2 KHDRBS2 KLF2 KRT13 LCP1 LOC729164 LYRM9 LZTS3 MAP3K6 MED31 MTCL1 NES NPY5R OPRPN P2RY1 PACS1
PCDHA9 PCDHB8 PDK1 PKD1L1-AS1 PLEKHA6 PLEKHO1 PMCHL1 PRDM14 PROCR PRSS50 PTPN14 PUS7L RAB4B RELB RNF146 RPGRIP1L RPL23AP32 SCGB2A2 SFRP5 SIGLEC15 SKA1 SLC12A8 SMPD2 SREK1IP1 SULT1B1
SYT17 TCHH TCTN2 TICAM1 TMEM254 TMEM62 TRAPPC2 TRMT2A TTBK2 TVP23B UBTD1 USP5 VEZT WDR25 WDR7 WDR76 WDR91 ZNF10 ZNF324 ZNF37BP ZNF571 ZNF586 ZNF675 ZNF778
